Gene set: BRD-K02708799_GSK-1059615_HME1_24_h_0.37_um
Species: Homo sapiens
Database: Harmonizome dataset LINCS L1000 CMAP Signatures of Differentially Expressed Genes for Small Molecules
Set type: small molecule perturbation
Association: gene-small molecule associations by differential expression of gene following small molecule perturbation
Measurement: gene expression by L1000 assay

Increased expression (45):
QPCT, CP, CCDC92, ST6GALNAC2, CTSB, FEZ1, 1060P11.3, ITGAV, GPR137B, PCP4, COL3A1, FCGBP, GALC, CRABP1, MUC5B, RARRES1, CD44, PTCH1, SH3BGRL, PLAGL1, ITM2A, IGKC, GLUL, IL1B, MARCKS,
OLFM4, REG1A, MXRA5, LBH, NR3C1, AP3S1, LGALS3, REG1B, REG3A, CFD, CADM1, SEC31A, PECR, JAG1, TUBA1A, MAP1B, EPHA3, MARCKSL1, SEMA4C, IFITM1

Decreased expression (34):
ELAVL1, CKS2, NPY1R, CDK1, MRPS30, CKS1B, MAP4K4, CCNA2, DDIT4, CYP51A1, H4C3, HPGD, HMGCS1, RPA3, MAP7, KIF20A, GATA3, CSE1L, CA2, C1QBP, PLK1, SCD, DHCR24, KPNA2, CD36,
UBE2S, TPX2, TGFBR2, SLC7A5, BIRC5, IFRD2, ITGAE, HSPA9, HSPH1
